CPC011 A375 6H-idarubicin hcl-10.0
Homo sapiens, Enrichr library LINCS L1000 Chem Pert

Set type: genes differentially expressed after treatment with a drug or compound
Resource: https://clue.io/

Up-regulated or higher (61):
CPNE6, ALOX5AP, OR10J1, KIF17, ATOSB, COPZ1, IL1R1, MLLT11, CDC27, CCND2, ABCE1, WFDC8, IL16, GPRASP3, MSX1, CDH4, CCL17, BCL6, CASP1, IL27RA, KLK3, CNOT3, TBC1D1, NRSN2, CD55,
APOE, ZNF821, BCAR3, BEX4, FAM120A, C6orf62, CPSF7, IGHM, TFPI, CCDC7, CNOT8, CBLL1, TM4SF1, SHTN1, IDUA, NFIL3, DBP, CD81, AKAP13, LINC00574, ADAM17, RETREG2, ACAA2, AFF1, CDKL3,
CYP1A2, ANKRD12, DNPH1, ELK1, MLN, ATP6V0E1, IFI44L, COLGALT2, AK2, BBIP1, ADCK2

Down-regulated or lower (107):
ABCA5, ABCA6, ABCF1, ACAA1, ACTG1, ADAM11, ADAMTS7, ADH5, AIPL1, AK2, AKAP8, ALX3, AMACR, AMDHD2, AMFR, ANXA5, ARID5B, ARL4D, AURKA, BHLHE40, BIN3-IT1, BTG3, CA4, CALM1, CALU,
CARMIL1, CASP10, CASP3, CCDC33, CCDC40, CD63, CDK7, CELF3, CENPC, CEP68, CEP76, CEP85, CIAO3, CPSF1, CSTF2T, CTF1, CTRL, DBI, DCAF8, DCP1A, DICER1, DIP2C, DUS1L, DYNLT1, ELAC1,
EML3, ENSA, ESR1, FAM149B1, FKSG49, FOXC2, FTCD, FUBP3, FUT3, GJB1, GPC1, GRM5, H2BC8, HDAC6, HFE, HGD, HSPH1, IGHM, ITCH, ITFG2, JADE2, JMJD6, KAT6A, KHDC4, KRT10,
LIPA, LPGAT1, MAP2K5, MELK, MIA2, MROH9, NCOA3, NNT, OXA1L, P4HTM, PARD3, RAB11FIP2, RECK, SCP2, SH3BP5, SKIC2, STAT3, TASOR2, TMCO1, TMEM97, USP6NL, UTP25, WNT7A, WSB2, ZNF586,
ZNF783, ZNHIT2, ZNHIT6, ZWILCH, ZWINT, ZXDB, ZXDC
